# CPC007 VCAP 6H-ncgc00183237-01-10.0

Organism: Homo sapiens
Source: Enrichr library LINCS L1000 Chem Pert
Set type: genes differentially expressed after treatment with a drug or compound
Resource: https://clue.io/

Up-regulated or higher (38):
PRKCI, DDX28, L1CAM, HTR3A, P2RY14, TAF6, APEH, CAD, IDH3A, MFNG, INHBE, PPFIBP2, PUF60, KAT8, EDEM1, PPIA, TERF1, TES, HMOX1, IFNGR1, FRZB, REEP4, WFDC8, NPAS2, ZNF443,
HTR2C, INTS9, RBCK1, HSPG2, NRP1, HUNK, NRXN2, SYNRG, CLN5, NPEPL1, BNIP3, GALE, DTX2

Down-regulated or lower (19):
ALDH6A1 AMZ2 ANKRA2 ARAP2 ATAT1 BABAM2 BTG3 CHD3 DAG1 DENR DSP ELK4 ESRRA EVA1B FAM120A HADHB PIN1 SLC35F6 TMEM97
